Gene set: BRD-K51276371_-666_MCF7_6.0_h_10.0_um
Species: Homo sapiens
Database: Harmonizome dataset LINCS L1000 CMAP Signatures of Differentially Expressed Genes for Small Molecules
Set type: small molecule perturbation
Association: gene-small molecule associations by differential expression of gene following small molecule perturbation
Measurement: gene expression by L1000 assay

Increased expression (30):
HCAR3, COLEC12, WLS, CXADR, MAFF, SLC27A3, TFAP2C, PIK3CA, CD44, COPA, ERBB4, ZNF331, APBB2, TUBB2A, SDC2, PCK1, PLEKHM1, TWIST1, RND3, PTGS1, TUBB2B, IL13RA1, DEPP1, F11R, BSG,
IQGAP1, INHBB, HSP90AB1, IGFBP5, PEG10

Decreased expression (40):
1060P11.3 ADGRG2 ADGRG6 CKS2 CYBA DDX3Y DKK1 FCGBP FOS FOSB GNG11 GPX2 HAMP ID2 IDI1 IGHM INSIG1 KLF2 LDLR LMO2 LSM5 LYZ MARCKSL1 ME1 MFAP3L
NQO1 PHYH POLE2 PPP2R3C PRKCA PTGDS RHOBTB3 RPP25 RPS27L RPS4Y1 S100A10 S100P SCAND1 TCN1 TFPI
